PRKCA_knockdown_118_GSE27869
Homo sapiens, Enrichr library Kinase Perturbations from GEO

Study: GSE27869
Set type: genes differentially expressed after knockdown, knockout, mutation or overexpression of the named gene
Resource: http://www.ncbi.nlm.nih.gov/geo/

Up-regulated or higher (300):
UQCRFS1, DAP3, TONSL, CCDC198, SSX2IP, TOMM40L, DTNB, CTSO, CTXND1, SMAD5, FAHD2CP, GNPAT, SSU72, CRABP1, POLR1A, CCT7, STAG3, BAAT, TUT1, STK32A, LOC389906, GALK2, LCMT2, LAIR2, PHPT1,
PPM1A, PSMB2, ERI3, TERF2IP, DUS3L, LY6D, IL4, FAHD1, USP28, MASP1, COPG2, RPL41, FOSL2, CHST3, CCDC87, RUFY2, CHD6, UIMC1, FBXL18, RFC4, AAR2, MBTPS2, CREB3L2, MRPL9, RAP1A,
TRIM26, XPO7, DDX56, INPP4B, HUWE1, NME1, SMARCAD1, DUSP4, MARK1, TPTE, PLEKHO2, COPS3, OXSM, CEP135, CHPT1, CDYL, ELF3, SETD6, TRIM36, PPIH, DAPK1, PPHLN1, P2RY1, TMEM120A, PARL,
CENPP, ATP5F1A, GDF9, UQCRC1, OR5I1, KIF21B, GEMIN2, ABCG1, CREB3, UPF2, SLC6A6, TRIM9, MRGBP, SSH1, PEX5, CAPN5, CORO1B, NKG7, IQCE, VWA7, RIMS2, RPL18A, GJC2, PTEN, KIAA0232,
GPATCH8, IL17RA, GIP, ATP5F1C, VDAC2, LRRC59, SRP19, PIGL, RPLP2, GGA3, ZSCAN5A, OSER1, ITM2B, ALG5, WDR26, CRBN, RBM22, ABHD10, UNC5C, B3GALT4, FAXC, ACADSB, IGF1, SLC6A17, TXNRD2,
FOXN3, SNX15, CCDC57, IFT38, RPL13A, PCK2, ZBTB39, LRRC46, FITM2, SLC24A1, IFT122, GTF2F2, C14orf93, ERCC4, HGF, ALG9, PORCN, TSGA13, WDR77, METTL17, DPY19L2P2, ZNF212, GTPBP1, IGKV2-40, RPS27,
HTRA1, RPS3, NT5DC1, RABL2B, HEXB, PAPOLA, SOX8, MESD, CSF2RB, ATP5MC3, SF1, BAIAP2L1, COQ6, COX16, TNK2, TAOK2, RNF40, ZC3H13, OSTF1, FKBP15, CHKA, ATP5MK, DHX30, COXFA4, ZMIZ2,
NDFIP1, EDC3, ALG13, CYP4F12, NENF, MDFI, PITX1-AS1, CHMP2B, AP2S1, KBTBD7, PNLIPRP2, TOM1, EFS, ZNF641, ENG, FGF5, SLC30A7, PDCL, EVA1A, TECPR2, NAA10, HSD17B10, BMAL1, GLRB, PSMA4,
TUBGCP4, C19orf12, ITM2C, CD276, UQCRB, SAMSN1, RASGRF1, KRT36, STYK1, KCTD5, EHD2, ALDH4A1, MED7, HAUS2, SLC4A1AP, KRT76, SORD, PDCD10, POU6F1, PLEKHG6, SCNM1, CACYBP, SPAG7, DNAJC7, E2F5,
LOC100128751, PPP1R17, PLXNA4, PHKB, CTTNBP2NL, VPS52, ADPRH, PSMA3, ANKRD16, ZNF614, DUSP26, CRHR2, ARHGDIB, LRRC3B, STN1, UBE2H, PPM1H, SCN2B, SGF29, ARF4, SELENOI, MORC2, CTRL, LARP1B, NSUN7,
NKIRAS1, ZNF83, BRWD1, ZNF606, TMED1, PPP1R26, RGS14, SAXO6, COCH, ARL15, NUDCD3, TFAP2A-AS1, PGR, TDP1, SLC23A3, CCT4, ART5, UBE2N, IL1RN, PSMC4, DHCR24, PRSS27, CTR9, HEBP1, LARP4B,
PTPRE, TNNT3, PRPF39, ANPEP, BACE1, AAK1, SUMO1, MTHFD2, RBM48, THSD1, F9, SEC22A, COMMD10, ACVR1B, MED27, RPL10A, BOC, TRDMT1, PLIN1, PSME1, NDUFA10, CHRNA3, APC2, VAC14, SLC35F2

Down-regulated or lower (300):
ABCA10, ABCB4, ABI2, ADCY9, AGAP1, ALG10, ALPL, AMDHD2, ANGPTL2, AQP6, ARHGAP35, ARMC2, ARMH3, ATF5, ATG4D, ATP2B4, BABAM2, BCAP29, BCAS4, BIRC5, BORA, BTN3A2, BTRC, BUD13, C6orf89,
CALB2, CALU, CASP8, CCNB3, CCNI, CD19, CD2BP2, CDC50A, CELF2, CENPBD1P, CEP19, CEP95, CFAP44, CHST4, CKM, CLCN5, CLMN, CLSTN3, CNGA3, COL5A3, COMMD3, CORO1C, COX10, COX7A2, CPAMD8,
CSNK1E, CSTB, CTF1, CTSF, CWF19L1, CYP19A1, CZIB, DCAF7, DCLRE1A, DFFB, DGCR8, DNAJB2, DNAL1, DNER, DVL1, ECE2, EDRF1, EFNB2, EGLN3, EIF3J, EIF4E2, EPB41L4A, EPPK1, ERFE, FABP5,
FAM162A, FBXL14, FBXO22, FBXO25, FNBP1, FSAF1, FXYD2, GBF1, GCDH, GET1, GLE1, GOLM2, GPBAR1, GPR137, GPR37L1, GRAP, GUSBP4, GYS2, H2AC17, H4C14, HAL, HECTD1, HHAT, HNRNPA2B1, HNRNPH3,
HOXD9, HS3ST5, HYI, IFITM2, IGHM, IL9R, INHA, IQCH, IQCK, IRAG1, ITCH, ITPKA, JARID2, KCND1, KCTD1, KIAA0319, KLHL42, KLK12, KMT5B, KRT8, KRT83, KRT8P12, KRTAP5-9, L3MBTL1, LAIR1,
LAMB2, LILRA1, LINC00865, LINC01007, LMAN2, LRP5L, LRRC37B, LSM10, LYST, MAGEA10, MAGED2, MAPKBP1, MASP2, MEAK7, METTL14, MIA2, MIB1, MIP, MME, MMP11, MNT, MOGS, MON2, MRC2, MRPL52,
MRPS28, MRPS31, MS4A14, MSANTD4, MTF2, MTRR, MUC12, MYC, MYH7B, MYO19, MYOM3, NBPF3, NDUFAF3, NECAB3, NEUROD2, NFIB, NFS1, NHLRC2, NOB1, NRBP2, NT5M, NTAQ1, NUMBL, OCLN, OGDH,
OIP5-AS1, OLFM1, OPHN1, P2RX5, PAFAH2, PARD3, PCDHGC5, PEBP4, PECAM1, PFKFB2, PHC2, PHIP, PI4K2A, PIGK, PIGM, PLCXD1, POLR1E, POLR2J3, PPM1F, PPP2R5C, PRIM2, PRKAG2, PRKCA, PRPF19, PSMA1,
PSMC2, PSMG1, PTBP1, PUF60, PXYLP1, RAB14, RAB3GAP2, RAMAC, RAPGEF1, RARA, RBM12, RBM27, RETREG1, RETSAT, REXO1, RFX7, RHOQ, RNF26, RPL32, RPL38, RPS12, RSL24D1, RTKN, SBNO1, SCAND2P,
SCRN1, SELENOW, SETD2, SGK2, SIAH1, SLC22A12, SLC25A38, SLC30A10, SLC68A1, SLC7A8, SLCO3A1, SMCHD1, SNAP25, SNORC, SNX1, SP1, SPANXC, SPCS3, SPON2, SPRR1B, SS18L2, SSTR5, SSX1, STAB2, STAMBP,
STARD9, STRBP, STXBP1, SUPT5H, SUSD6, SYNCRIP, SYNGR1, TBC1D14, TBC1D19, TBPL1, TDO2, TFG, TGS1, THBD, THUMPD3-AS1, TIMM10B, TIMP2, TM9SF4, TMBIM4, TMEM237, TMEM260, TNRC6B, TNRC6C, TRIM55, TXNDC15,
TXNL4A, UBE2D1, UBE3A, ULK2, UQCRC2, USF1, USP37, USP4, VPS33A, VTI1B, WDPCP, WDSUB1, WWP1, XIST, XRCC6, XYLT1, ZBTB46-AS1, ZC3H12B, ZFP36L2, ZNF230, ZNF236, ZNF48, ZNF500, ZNF563, ZYG11B
